Organism: Homo sapiens
Source: Enrichr library LINCS L1000 Chem Pert
Set type: genes differentially expressed after treatment with a drug or compound
Resource: https://clue.io/

Up-regulated or higher (60):
AASS, ABCA1, ADH5, ALPK1, AMZ2, ANK1, APMAP, ARAP2, ART1, B3GALT1, CALM3, CAPZA2, CAT, CBLL1, CCND2, CCR9, CDC20, CDH3, CDHR1, CDV3, CEP76, CHD3, CLN3, COMMD8, CRBN,
DNASE1L1, DNPH1, DPY19L2P2, EP300, ERLIN1, GAS2, GMPPA, HEBP1, HIGD1B, HLTF, HNRNPH2, HS3ST3A1, HSPH1, IGHM, IL17RC, INVS, ITGA2B, KNOP1, MELK, NQO2, ODR4, P4HA2, PTK2B, RNF34, SH3BP5,
SKIC2, SNHG20, SYNGR3, SZRD1, TADA3, TGFB2, TMEM267, USP14, UTP25, WASHC3

Down-regulated or lower (68):
ZRSR2 LAPTM5 ZNF93 GFAP IL1R1 ZNF84 ZSCAN16 PDE4DIP SRCAP ZNHIT2 ERG28 CDH2 ATP6V0E1 ZNRF4 ZSCAN12 NIBAN1 LDLR DRD1 SKP1 ZNF783 ARMCX6 NUMA1 PDIA6 BBS7 ZZEF1
DR1 ZNF839 POLR1HASP FYN MYL9 KPNA3 NAV2 ZNF787 ATP6V0C TOR1AIP1 ACKR4 ZNHIT6 ATXN7L1 KRT6B IGFBP2 CD7 LBP ZYX ASMT ABHD5 CTTN RAB11FIP2 ZNHIT1 KCTD14 ARHGAP25
PIN1P1 LSM14A ZNF79 ARID3B IGFBP1 ATP6V0A2 GINS3 ASAP3 IL22RA1 LEPR DPYSL4 ADAMTS8 ZP2 PREPL ZNF862 ZPBP ZNHIT3 ARPP19

Gene set: CPC010 HEPG2 6H-BRD-K99633092-10.0
